CPC004 VCAP 24H-fenoterol hydrobromide-10.0
Homo sapiens, Enrichr library LINCS L1000 Chem Pert

Set type: genes differentially expressed after treatment with a drug or compound
Resource: https://clue.io/

Up-regulated or higher (14):
ARHGAP35 IGFALS LYRM1 IPO9 ARHGAP33 MYL9 HIF1A SLC25A46 IL22RA1 AKAP13 CHIC2 TCP10L3 NCK2 ASAH1

Down-regulated or lower (18):
ADI1, ADK, AKT1, ATG4A, ATP5F1D, BMAL1, CCNH, CDKN2D, CRYZ, CTTN, DDX4, HADHA, IKBKB, KYAT3, NIPSNAP1, NUP93, PCLAF, ST6GAL1
